BRD-K40206099
Homo sapiens, Harmonizome dataset LINCS L1000 CMAP Chemical Perturbation Consensus Signatures

Set type: small molecule perturbation
Association: gene-small molecule associations by differential expression of gene following small molecule perturbation
Measurement: gene expression by L1000 assay

Increased expression (213):
RPIA, UTP14A, FPGS, SFXN3, ALAS2, TSSC4, SGF29, BRD9, BACE2, PRMT7, AHSP, ABHD14A, ATG4B, CLASRP, BIRC5, SULT1A1, EIF4A1, CPPED1, ERAL1, SMARCD1, POGLUT2, GPATCH1, IRF2BP1, VPS51, RHOB,
PCGF2, NELFB, GRAP2, ARPC4, GCFC2, ARPC5L, DPM2, LSM14A, SULT1A2, CDK10, GRWD1, CD2BP2, BCL7A, LZTFL1, STUB1, EIF3G, WSCD1, EIF3B, NR1I2, IL32, GRTP1, APOBEC1, RXRB, NSMF, TAOK2,
SPHK1, S100A12, GZMM, INTS15, RAB35, ARFGAP3, DDX31, RAB1B, EIF2B4, NUBP2, MAN2C1, HBD, ZNF668, FBXL15, MAPK8IP3, SRSF6, CERT1, NIP7, ASB6, HMCES, BRMS1, TPD52L2, HBQ1, ATP13A1, CFP,
ASXL1, NUP88, SDHAF1, PF4, GPC3, ATG101, GPR35, GPKOW, H2AX, CERK, UTP20, SLC4A1, AP2A2, PRDM16, CD247, PUS1, RALGDS, DEXI, PCDHGA3, SCO2, PRPF19, NEU2, NAP1L4, CRY1, RAB31,
GDPD5, PCDHB13, PRKAR1B, TRIM31, TBL3, SF3A2, CD1D, ELOA, SURF2, TBCD, PLA2G2E, BMP2, SLC52A2, SLC12A4, TRMT1, QTRT1, ASB13, EPB42, CFAP410, PLBD1, CHMP1A, PACS2, SCNN1D, SLC1A7, NOP2,
FZR1, DNASE1, MTMR12, FGF17, EXOC3, ZNF580, SRPRB, APBA3, RNF25, SNCA, CAMKK2, ONECUT2, MTMR10, MYF6, DNTTIP2, SCAND1, PPP4C, FASTKD4, ZNF91, LILRP2, MTG1, MED27, EFHD2, TIMM22, GSK3A,
BCL2L1, DDX56, PTDSS2, SIX2, RAB6B, CXCL8, TOR3A, MXRA7, GPD1, BPGM, TUBB4B, MLX, CLU, ADGRG3, WRAP53, SPRING1, SCN1B, RAMP2, EIF2B5, URB2, DALRD3, SPAG7, TNIP1, TSPAN4, CACNA1S,
VPS37B, RRAGD, MAPK8IP2, SURF1, RNF126P1, ZBTB17, WDR13, PELP1, SLC25A15, SPOUT1, TOE1, KAZALD1, TTC38, APC2, MRPL4, ETV3, DMTN, INTS3, KLHDC4, ABHD2, DDX54, PUS7L, VPS4A, GSK3B, ZNF202,
RAB26, CD320, HS6ST1, PTP4A2, SZRD1, SRRT, MCUR1, ENDOG, MAP3K13, SCGN, NOC4L, HSPBP1, XAB2

Decreased expression (212):
SRP14, WASHC5, EMC2, SLC13A3, GTF2A2, IFI16, ANKS1B, CLIC4, CRYZ, TMED10, MPC2, DUSP11, SNAP23, CDK2, ACOT13, SPG21, SPG11, BAHD1, PNOC, BBOX1, HLA-DRB1, SLC35E2B, FHOD3, ATP6V1C1, FMO1,
DPYS, RAP1A, ADNP, BMPR2, WDR91, WNK1, CTLA4, IKZF3, SH3GLB1, SLC2A5, B2M, MMADHC, HLA-DRA, RPRD1A, RGS20, STOM, SPCS1, RHOT1, UMOD, UBXN4, RIDA, TJP1, SLC1A1, KMO, MRPL18,
RPS27L, CHMP5, GATM, BNIP2, MAB21L4, HLA-DPA1, CNPY2, POLR2K, RNF111, CYP17A1, LAMTOR5, GPR37, SRP9, OR1E1, SMC1A, SOS1, TAF2, TMEM40, MELK, KHDC4, ST8SIA4, PTPN13, SLC25A5, UBE2D2, SERINC5,
PDE8A, DHFR, SOX10, ELOVL5, SLC9A7, MYCN, LALBA, MRPL13, MOXD1, POLR1HASP, SYNDIG1, TMEM258, RAB9A, P2RY10, RTCA, DEPTOR, ALAD, MDH1, SLBP, EMC7, ADAMTS3, RALB, EEF1B2, MAT2B, AUH,
APOBEC3C, ZNF207, CDK7, CNTRL, EIF3E, RHOA, FCGR2B, CPEB1, SLC6A16, CCNG1, UBE2A, NDUFAF1, NDUFB6, FBXL5, YWHAQ, P2RX1, TCF12, TPP2, ACTR2, SKIC3, COX6C, SLC38A2, KLK6, STK4, NDUFB4,
ADCY10, ATP5PD, TMEM144, SETDB1, TRIM22, ABCG1, GHITM, ERBIN, ACAA2, HSD17B4, SEC61B, GRK4, CFLAR, PSMB8, ORC3, DCTD, CUBN, NSG1, MCCC2, IK, SDHD, ZNF106, SQLE, CEP15, PARP4,
JAKMIP2, HERC2, HAO2, PGM1, TARS1, SLC17A3, HPGD, DMXL1, TRPC6, ATP5PF, COPS5, FZD6, PATJ, AQR, PGAP4, TMEM230, UBE2B, PRDX3, C11orf58, FRYL, SLC27A6, GPR15, PTENP1, SH3BGRL, APOBEC3G,
ESRP1, CSNK1G1, FAM90A1, RAB1A, SMARCA5, ATAD2, PPP2CA, PDZRN3, IDH1, AP3B1, LSP1, KCNN2, ZNF814, ADAM20, TADA2A, TDP2, SERPINB10, NTNG1, SERTAD2, SAR1B, EIF3H, HSPA2, ACADM, ATP10D, OLR1,
UQCRQ, SFRP1, RPS6KA5, STX16, HAX1, KNTC1, RUNDC3B, ENDOU, PIGC, ATP5PB, DHRS9, TPT1
